Set: GSE202434,GSE202438 8 V 11 TALAZOPARIB HUMAN
Species: Homo sapiens
Database: Enrichr library RummaGEO DrugPerturbations 2025
Study: GSE202434, GSE202438
Set type: genes differentially expressed after treatment with a drug or compound
Resource: https://rummageo.com/

Up-regulated or higher (624):
ABCF1, ABCF3, ABHD15, ACOX1, ACTG1, ADAMTS18, ADGRF4, ADGRG6, ADIPOR2, ADM, ADNP, AFTPH, AGBL5, AGO2, AGPAT1, AHR, AKAP12, ALDOC, ALKBH5, AMFR, AMOTL1, ANKH, ANKLE2, ANKRD13B, ANKRD40,
ANKS1A, AP2A2, AP2B1, APH1A, ARF3, ARFGEF3, ARHGAP32, ARHGAP35, ARHGAP40, ARHGAP42, ARRDC4, ASH1L, ATN1, ATP1A4, ATP2A2, ATP6V0A1, ATRAID, ATRN, ATXN7L3B, B4GALT1, BACC1, BAHD1, BBS9, BCOR, BEX4,
BLTP3A, BMP3, BMP8B, BPGM, BPTF, BRWD1, BSPRY, BTBD3, BTG2, C19orf12, C1orf116, C1orf198, C2CD2, C3, CAMSAP2, CANT1, CARM1, CASKIN2, CBX2, CC2D1A, CCNDBP1, CCNG2, CCNI, CCNY, CCNYL1,
CD109, CD24, CDA, CDC42EP1, CDC42EP3, CDH24, CEP350, CHD4, CHD8, CHEK2, CHML, CHST10, CLASP1, CLCA4, CLDN1, CLDN23, CLIP4, CLSTN1, CNNM4, CNOT11, COL4A1, COPA, COPG2, COQ8A, CORO2A,
COX7A2L, COX7B2, CPA4, CREB3L4, CRIM1, CRTAC1, CSAG3, CT45A10, CTAG2, CTCF, CTDP1, CUL7, CUX1, CXCL16, CYFIP1, DAAM1, DCAF10, DCAF11, DCAF5, DCAF7, DHCR24, DHCR7, DHX37, DHX8, DIP2B,
DIP2C, DIPK2A, DISP2, DNAAF5, DNAH11, DOP1B, DPAGT1, DPRX, DPY30, DSG3, DTD1, DUSP10, DVL3, DYNLL2, DYRK2, EDARADD, EEF2K, EFNA5, EFNB2, EGFR, EHD2, EIF1, EIF2AK1, EIF2B4, EIF3B,
EIF4G1, ELAVL1, ELF5, EN1, ENPEP, EPAS1, EPHB2, EPN3, ERAL1, ERC1, ETV6, EXD2, EXT2, EZR, F11R, FAM120A, FAM168A, FAM171B, FAM20B, FAM234A, FAM50B, FARP1, FBL, FBLN2, FBXO32,
FBXO34, FGFR2, FLOT2, FLRT2, FMNL1, FMNL3, FNBP1L, FOSL2, FOXJ2, FOXK2, FOXN3, FTSJ3, FUCA1, FXYD3, FYCO1, GABARAP, GALM, GALNT2, GAREM1, GCN1, GCNT1, GJB6, GLRB, GMDS, GNA12,
GNG4, GPATCH8, GPNMB, GPR137B, GPRC5C, GTF2F1, GTF2I, H2BC9, H3-3B, H4C15, HADHB, HAPSTR1, HCAR1, HCFC1, HEATR5B, HECTD1, HID1, HNF4G, HNRNPD, HNRNPL, HOXB7, HOXD1, HOXD13, HSPA1A, HSPA5,
HSPBP1, HTR2C, IFT172, IGF2BP2, IGF2BP3, IGF2R, IGFBPL1, IGSF3, IGSF8, IL10RB, IL17RC, ILRUN, IRF6, ITGB6, ITPR3, JAGN1, JPT1, JPT2, KANSL1, KAT7, KCMF1, KDELR1, KDF1, KDM1B, KDM2A,
KDM3B, KDM5A, KDM5B, KHDRBS1, KHSRP, KIAA0930, KIAA1549, KIF20A, KIF3C, KL, KLHDC3, KLHL36, KMT5B, KREMEN1, KRT1, KRT15, KRT80, LAMA4, LARP4B, LASP1, LATS1, LCOR, LGALS9C, LHX5, LITAF,
LLGL1, LMAN2L, LMBRD1, LMNB1, LMX1B, LOC102724023, LONP1, LPCAT2, LPP, LRATD2, LRCH3, LRIG3, LRRC57, LRRIQ1, LUC7L2, LYRM4, MAG, MAGEA4, MAML1, MAML2, MAOA, MAP2K3, MAP2K6, MAP3K4, MAP3K9,
MAP7, MAPRE3, MARCHF8, MARF1, MARVELD2, MB21D2, MBOAT1, MBOAT7, MEAK7, MED12, MED13L, MEGF9, MEST, MFGE8, MFHAS1, MISP, MKI67, MKRN2, MORC2, MRTFB, MSL2, MSX2, MTMR3, MTOR, MTUS1,
MUC15, MVK, MYH10, MYH8, MYO1D, MYO6, NACC1, NBPF4, NBR1, NCAPD2, NCOR1, NEDD9, NGB, NID1, NLGN4X, NOP9, NOTCH2NLB, NPC2, NPEPPS, NRBP1, NRIP1, NRM, NSD1, NT5C3B, NTN4,
NXN, OLFML2A, OPTN, OR2A7, OR8G5, OST4, OTUD7B, P4HB, PABPC4, PABPC4L, PACS2, PAIP2B, PAN3, PANK4, PANX1, PARVA, PAWR, PBX1, PCBP1, PCDH7, PCDHA12, PCIF1, PCNX2, PCNX3, PDCD4,
PDIA3, PDIA6, PELI3, PELP1, PERP, PFKFB3, PGRMC2, PHC1, PHF13, PIAS1, PIGS, PITX2, PLAGL2, PLPP2, PMEPA1, PNMA1, POGK, POGZ, PPM1B, PPP2R1A, PPP2R3A, PPP3CA, PPP4R3C, PRCP, PREB,
PRKCSH, PROSER1, PROSER2, PRR11, PRSS16, PSMD3, PSME4, PTGES, PTH2R, PTK7, PTPMT1, PTPN14, PTPN21, PTPRK, PWWP3A, PXDC1, PXDN, PYCR1, PYGO2, RAB5B, RASAL2, RAVER1, RBL2, RBM23, RBM47,
RBMS3, REPS2, RETREG3, RETSAT, RFNG, RFX2, RGPD1, RHOBTB3, RHOT1, RIPK1, RNASE1, RNF128, RNF144B, RNF168, RNF26, ROCK1, RPL15, RPL31, RPL35A, RPRD2, RPS29, RPS6KA1, RPSA, RRAS2, RSF1,
RSL24D1, SACK1A, SAGE1, SALL4, SAMD1, SCAF4, SCPEP1, SDC3, SEC16A, SEMA5A, SEPHS1, SERINC2, SERINC5, SERP1, SERTAD4, SETD1A, SETD2, SETD5, SF1, SGPL1, SH3BP5, SH3PXD2B, SH3YL1, SHROOM3, SHTN1,
SIK2, SIPA1L1, SLC12A2, SLC1A5, SLC29A3, SLC30A1, SLC3A2, SLC40A1, SLC44A2, SLC6A8, SLC7A1, SLC7A5, SLC8B1, SLITRK3, SLITRK6, SMARCA4, SMARCC1, SMARCD2, SMIM29, SNRNP200, SNX17, SOCS4, SOS1, SOS2, SOWAHC,
SPECC1, SPPL3, SPRED2, SPTBN2, SPTLC3, SRP68, SRSF8, SSH2, ST6GAL1, STAC, STARD10, STARD13, STEAP3, STK38, STOX2, SULT4A1, SUMF1, SUN1, SURF4, SUSD3, SVOPL, SYNGR2, TACC1, TAF3, TANC2,
TBC1D10B, TBC1D16, TCF7L2, TDRP, TELO2, TET3, TFAP2A, TGFBI, TGFBRAP1, THRB, TIAM1, TIGD2, TLCD3A, TM9SF1, TMEM127, TMEM214, TMEM25, TMEM45A, TNFRSF1A, TNFSF10, TOP1MT, TOP2B, TOR1AIP2, TP53TG3F, TPM1,
TRAK1, TRAPPC9, TRIM16, TRIM24, TRIM27, TRIM44, TRIO, TRPA1, TSC22D2, TSPAN13, TSPYL1, TUBB6, TUFT1, TULP4, TUSC3, TXNIP, TYRO3, UBE2G1, UBE2M, UBE2O, UBE4B, UBL3, UBQLN4, UBTD2, UGT1A10,
UNC13D, UNC5B, USP22, USP25, USP34, USP42, USP6NL, USP9X, VANGL1, VAT1, VGLL1, VILL, VPS13D, VPS26C, VPS39, VWDE, WASF2, WDFY3, WDR6, WIPF2, WNK1, WWP2, XXYLT1, YEATS2, YIPF4,
ZBED2, ZBTB44, ZDHHC9, ZFAND3, ZFP36, ZIC1, ZNF12, ZNF132, ZNF134, ZNF318, ZNF324, ZNF410, ZNF426, ZNF445, ZNF517, ZNF584, ZNF606, ZNF618, ZNF652, ZNF704, ZNF750, ZNRF3, ZSCAN29, ZZEF1

Down-regulated or lower (392):
ABCA1, ABCG1, ABI3, ACOT8, ACSL5, ADAMTS1, ADAT1, ADIPOR1, AFAP1L1, AGAP9, AIF1L, AKR1B1, AKR1C1, ANKRD1, ANTXR2, ANXA1, ANXA8L1, AOPEP, AP1S2, APOBEC3G, APOL1, APOL3, ARHGAP18, ARIH2, ARPC2,
ARPC3, ATL1, ATOX1, ATP5F1E, ATP5MC3, ATP5MK, ATP6V0B, ATP6V1E1, ATP6V1F, ATP6V1G1, ATP8B2, BARX2, BCAR3, BDNF, BET1, BUD31, C1GALT1C1, C1orf216, C9orf78, CALB1, CAPN2, CAPRIN2, CAVIN2, CCDC69, CCL3L1,
CCL5, CCNH, CCNL2, CD40, CD58, CD99, CDH6, CDK5, CES2, CFH, CFLAR, CHEK2, CHMP7, CHN1, CHPT1, CIBAR1, CLEC1B, CLK4, CLTB, CLU, CMTM3, CNN3, COLEC11, COPS8, COX4I1,
COX7B, CPM, CPNE2, CRABP2, CREBZF, CSF1, CSF2RA, CSRP1, CTSL, CYB5B, DBNDD2, DCTN5, DENND5A, DEPP1, DHX34, DHX58, DKK1, DKK3, DKK4, DMTF1, DNAJC8, DNMBP, DPP4, DPYSL3, DRAM1,
DRAM2, DRD2, DSN1, DUSP5, DUSP6, EEF1B2, EHD3, EML6, ENOSF1, ESM1, ESYT2, ETV5, FAM107A, FASN, FBXO7, FDPS, FGFBP1, FGFR1, FKBP1A, FLII, FOXL1, FOXRED1, FST, FZD4, GAB2,
GALNT1, GALNT5, GBP4, GFPT2, GIMAP4, GIMAP5, GIMAP7, GKN2, GNG11, GOLGA8A, GPR20, GPRC5B, GRK5, GRPEL1, GSTO1, GSTO2, GSTT2B, HAS3, HERC6, HINT1, HS3ST1, HSD17B2, HSD17B4, HTRA1, IDH2,
IFI44, IFIH1, IFIT1, IFIT2, IFIT3, IFIT5, IFT25, IGF2, IGFBP2, IKBIP, INO80C, INPP1, INPP5F, INSC, IRAK2, ITGBL1, KCNMA1, KCNN3, KCTD1, KCTD12, KIAA1191, KLF4, KLF6, LAMA4, LAMP3,
LAMTOR5, LEO1, LETMD1, LRIG3, LRRC8A, LSM8, MACF1, MALL, MAMLD1, MANSC1, MARCHF4, MDK, MEOX1, MERTK, MGLL, MGST2, MICOS10, MIMS2, MLKL, MMP28, MRAP2, MRFAP1L1, MRPL16, MRPL40, MRPS15,
MRPS16, MRPS5, MRRF, MRTO4, MSL3, MT1E, MT1M, MTFR1L, MYL12A, NAAA, NAP1L4, NBPF10, NBPF8, NCF2, NDUFA1, NDUFA12, NDUFA6, NDUFAB1, NDUFAF5, NDUFB3, NDUFS3, NEK9, NFAT5, NFATC2IP, NGEF,
NMNAT2, NQO1, NRG1, NRP2, NRSN2, NUDT6, NVL, OAS1, OAS2, OAS3, OASL, OCIAD2, OSER1, OXTR, P2RY1, PALM2AKAP2, PARP12, PARP9, PARPBP, PDHA1, PDZD11, PFDN1, PFDN4, PGBDF, PHETA2,
PHLDA1, PIP4P2, PIR, PKN3, PLAC8, PLAU, PLCE1, PLCG2, PLEK2, PLTP, PMP22, PODXL, POLG2, POLR3D, POMGNT1, PPARGC1A, PPIA, PPIE, PPM1F, PPP2CB, PPP2R3C, PRDX4, PRELID1, PRNP, PROCR,
PRRX1, PSD3, PSMA5, PTPRE, PTPRJ, RAB5IF, RANBP1, RAPGEF2, RAPGEF4, RBBP8, RBM3, RBM39, REXO2, RFX8, RGS2, RHOJ, RIGI, RIPOR2, RORA, RPL11, RPL9, RPS7, RPSA2, RRP36, RSRP1,
RTF2, S1PR3, SAMD9L, SAMHD1, SAP18, SARS1, SCAF1, SCGB1D1, SCNN1A, SDCBP, SDHB, SEC61B, SFR1, SH2D1A, SLC17A5, SLC25A37, SLC26A7, SLC36A1, SLC47A1, SLC6A6, SLIRP, SOCS6, SORT1, SOX7, SPOCK3,
SPRY2, SPRYD3, SPTSSB, SRPRA, STK10, STK17A, STK4, STN1, STX16, STX2, SULF2, SULT1B1, SYCP2, SYNE1, SYNJ2, SYNM, TAC3, TBC1D2B, TFPI2, TIMP3, TM2D1, TM4SF1, TMED4, TMEM158, TMEM59,
TNFRSF10B, TNFRSF11B, TNFRSF19, TOMM22, TP53RK, TPD52L1, TPD52L2, TRIB2, TRIM35, TSC22D1, TSLIG1, TSPAN1, TSPAN15, TUBE1, UBE2C, UBFD1, UGGT1, UGGT2, UHRF2, UPP1, UQCC1, UQCRH, UROD, UROS, UXT,
VEGFA, VMP1, VOPP1, VSX1, WASHC2A, WDR12, XAF1, ZCCHC17, ZNF300, ZNF32, ZNF354A, ZNF354B, ZNF736, ZNF738, ZNFX1, ZPR1, ZSCAN30
